# pempidine-4307

Organism: Homo sapiens
Source: Harmonizome dataset CMAP Signatures of Differentially Expressed Genes for Small Molecules
Set type: small molecule perturbation
Association: gene-small molecule associations by differential expression of gene following small molecule perturbation
Measurement: gene expression by microarray

Increased expression (99):
- PASK (PAS domain containing serine/threonine kinase)
- PLCH1 (phospholipase C eta 1)
- PDE4A (phosphodiesterase 4A)
- STATH (statherin)
- JAK3 (Janus kinase 3)
- PAFAH1B2 (platelet activating factor acetylhydrolase 1b catalytic subunit 2)
- KLF4 (KLF transcription factor 4)
- CFAP70 (cilia and flagella associated protein 70)
- CLTA (clathrin light chain A)
- CD34 (CD34 molecule)
- ADRA1A (adrenoceptor alpha 1A)
- TBR1 (T-box brain transcription factor 1)
- NIPAL2 (NIPA like domain containing 2)
- CEBPA (CCAAT enhancer binding protein alpha)
- LIME1 (Lck interacting transmembrane adaptor 1)
- RAB28 (RAB28, member RAS oncogene family)
- COL8A1 (collagen type VIII alpha 1 chain)
- AGRN (agrin)
- PIP5K1A (phosphatidylinositol-4-phosphate 5-kinase type 1 alpha)
- NR4A2 (nuclear receptor subfamily 4 group A member 2)
- PHLPP2 (PH domain and leucine rich repeat protein phosphatase 2)
- ZNF639 (zinc finger protein 639)
- HPX (hemopexin)
- OR52A1 (olfactory receptor family 52 subfamily A member 1)
- TM4SF5 (transmembrane 4 L six family member 5)
- PROX1 (prospero homeobox 1)
- MED25 (mediator complex subunit 25)
- FGF16 (fibroblast growth factor 16)
- GPR19 (G protein-coupled receptor 19)
- ACVR1B (activin A receptor type 1B)
- TNFRSF11B (TNF receptor superfamily member 11b)
- EXPH5 (exophilin 5)
- CLCN4 (Cl-/H+ antiporter 4)
- DPY19L1P1 (DPY19L1 pseudogene 1)
- LEF1 (lymphoid enhancer binding factor 1)
- FGFR4 (fibroblast growth factor receptor 4)
- CPZ (carboxypeptidase Z)
- IQCC (IQ motif containing C)
- TCF7 (transcription factor 7)
- NPIPB15 (nuclear pore complex interacting protein family member B15)
- RNF126P1 (ring finger protein 126 pseudogene 1)
- SSX1 (SSX family member 1)
- CASZ1 (castor zinc finger 1)
- KLHL25 (kelch like family member 25)
- BATF (basic leucine zipper ATF-like transcription factor)
- SEMA3G (semaphorin 3G)
- TEF (TEF transcription factor, PAR bZIP family member)
- SLC12A5 (solute carrier family 12 member 5)
- PRKACA (protein kinase cAMP-activated catalytic subunit alpha)
- RGS4 (regulator of G protein signaling 4)
- PLAAT2 (phospholipase A and acyltransferase 2)
- ADGRG1 (adhesion G protein-coupled receptor G1)
- PGP (phosphoglycolate phosphatase)
- PRTN3 (proteinase 3)
- TNFSF10 (TNF superfamily member 10)
- GGT1 (gamma-glutamyltransferase 1)
- NDRG4 (NDRG family member 4)
- IL12B (interleukin 12B)
- PER1 (period circadian regulator 1)
- TFAP2B (transcription factor AP-2 beta)
- PBX1 (PBX homeobox 1)
- TCP11L1 (t-complex 11 like 1)
- CACNB1 (calcium voltage-gated channel auxiliary subunit beta 1)
- CCL27 (C-C motif chemokine ligand 27)
- YWHAE (tyrosine 3-monooxygenase/tryptophan 5-monooxygenase activation protein epsilon)
- IQSEC2 (IQ motif and Sec7 domain ArfGEF 2)
- CACNB2 (calcium voltage-gated channel auxiliary subunit beta 2)
- RARRES2 (retinoic acid receptor responder 2)
- PTPRN2 (protein tyrosine phosphatase receptor type N2)
- ARHGEF17 (Rho guanine nucleotide exchange factor 17)
- PBXIP1 (PBX homeobox interacting protein 1)
- APOE (apolipoprotein E)
- HFE (homeostatic iron regulator)
- ZNF549 (zinc finger protein 549)
- TRIM3 (tripartite motif containing 3)
- IGLL3P (immunoglobulin lambda like polypeptide 3, pseudogene)
- SZT2 (SZT2 subunit of KICSTOR complex)
- RAPSN (receptor associated protein of the synapse)
- GRIK5 (glutamate ionotropic receptor kainate type subunit 5)
- TRAF3IP3 (TRAF3 interacting protein 3)
- CBS (cystathionine beta-synthase)
- PDE6B (phosphodiesterase 6B)
- TRIM15 (tripartite motif containing 15)
- KIR2DL3 (killer cell immunoglobulin like receptor, two Ig domains and long cytoplasmic tail 3)
- FCN2 (ficolin 2)
- DKFZP434C153
- MAPRE2 (microtubule associated protein RP/EB family member 2)
- SMPD2 (sphingomyelin phosphodiesterase 2)
- ZNF407 (zinc finger protein 407)
- WFDC2 (WAP four-disulfide core domain 2)
- SPRED2 (sprouty related EVH1 domain containing 2)
- TBC1D22B (TBC1 domain family member 22B)
- RABEP1 (rabaptin, RAB GTPase binding effector protein 1)
- PHLDA1 (pleckstrin homology like domain family A member 1)
- H2AX (H2A.X variant histone)
- FKBP1A (FKBP prolyl isomerase 1A)
- CYP2U1 (cytochrome P450 family 2 subfamily U member 1)
- CFAP69 (cilia and flagella associated protein 69)
- WDR55 (WD repeat domain 55)

Decreased expression (97):
- ZNF721 (zinc finger protein 721)
- HERC6 (HECT and RLD domain containing E3 ubiquitin protein ligase family member 6)
- LRRC37A3 (leucine rich repeat containing 37 member A3)
- ZNF669 (zinc finger protein 669)
- CUEDC1 (CUE domain containing 1)
- RASSF8 (Ras association domain family member 8)
- GPRIN2 (G protein regulated inducer of neurite outgrowth 2)
- DBF4B (DBF4B-CDC7 kinase regulatory subunit)
- VN1R1 (vomeronasal 1 receptor 1)
- UBE2W (ubiquitin conjugating enzyme E2 W)
- RNF125 (ring finger protein 125)
- TTBK2 (tau tubulin kinase 2)
- ALOX12P2 (arachidonate 12-lipoxygenase pseudogene 2)
- ZNF91 (zinc finger protein 91)
- ANKRD36 (ankyrin repeat domain 36)
- IRAK4 (interleukin 1 receptor associated kinase 4)
- MFSD11 (major facilitator superfamily domain containing 11)
- SPRYD7 (SPRY domain containing 7)
- GLB1L (galactosidase beta 1 like)
- ZNF74 (zinc finger protein 74)
- DCAF16 (DDB1 and CUL4 associated factor 16)
- CCDC71 (coiled-coil domain containing 71)
- CES3 (carboxylesterase 3)
- IFI6 (interferon alpha inducible protein 6)
- PWAR5 (Prader Willi/Angelman region RNA 5)
- H2BC14 (H2B clustered histone 14)
- RFWD3 (ring finger and WD repeat domain 3)
- ADGRB2 (adhesion G protein-coupled receptor B2)
- PPP1R9A (protein phosphatase 1 regulatory subunit 9A)
- PTPRH (protein tyrosine phosphatase receptor type H)
- SYNC (syncoilin, intermediate filament protein)
- EIF2S3 (eukaryotic translation initiation factor 2 subunit gamma)
- ZNF668 (zinc finger protein 668)
- LRIG2 (leucine rich repeats and immunoglobulin like domains 2)
- HINFP (histone H4 transcription factor)
- TGFBRAP1 (transforming growth factor beta receptor associated protein 1)
- MRNIP (MRN complex interacting protein)
- XRCC2 (X-ray repair cross complementing 2)
- FKBP14 (FKBP prolyl isomerase 14)
- LRP2 (LDL receptor related protein 2)
- TNFSF15 (TNF superfamily member 15)
- H1-4 (H1.4 linker histone, cluster member)
- GUSBP3 (GUSB pseudogene 3)
- PMCH (pro-melanin concentrating hormone)
- ZNF667 (zinc finger protein 667)
- ASAP1-IT1 (ASAP1 intronic transcript 1)
- CXCL3 (C-X-C motif chemokine ligand 3)
- SPIN1 (spindlin 1)
- ZNF426 (zinc finger protein 426)
- FBXL7 (F-box and leucine rich repeat protein 7)
- FAAP100 (FA core complex associated protein 100)
- ADGRF1 (adhesion G protein-coupled receptor F1)
- SLC9A7 (solute carrier family 9 member A7)
- GINS4 (GINS complex subunit 4)
- ACVR2B (activin A receptor type 2B)
- MIS18BP1 (MIS18 binding protein 1)
- FBXW12 (F-box and WD repeat domain containing 12)
- ACTC1 (actin alpha cardiac muscle 1)
- SUZ12P1 (SUZ12 pseudogene 1)
- MAGEA6 (MAGE family member A6)
- PRR14L (proline rich 14 like)
- DNAJC3 (DnaJ heat shock protein family (Hsp40) member C3)
- CTC1 (CST telomere replication complex component 1)
- PAIP2B (poly(A) binding protein interacting protein 2B)
- STRA6 (signaling receptor and transporter of retinol STRA6)
- PGPEP1 (pyroglutamyl-peptidase I)
- NFIX (nuclear factor I X)
- ZNF124 (zinc finger protein 124)
- TAOK1 (TAO kinase 1)
- CEP295 (centrosomal protein 295)
- KIRREL1 (kirre like nephrin family adhesion molecule 1)
- SPACA9 (sperm acrosome associated 9)
- MBTD1 (mbt domain containing 1)
- HNRNPUL2 (heterogeneous nuclear ribonucleoprotein U like 2)
- GATC (glutamyl-tRNA amidotransferase subunit C)
- H1-3 (H1.3 linker histone, cluster member)
- NFAT5 (nuclear factor of activated T cells 5)
- ENTPD5 (ectonucleoside triphosphate diphosphohydrolase 5)
- SPIDR (scaffold protein involved in DNA repair)
- XPNPEP3 (X-prolyl aminopeptidase 3)
- H4C3 (H4 clustered histone 3)
- TEAD1 (TEA domain transcription factor 1)
- SMAD5 (SMAD family member 5)
- LRP3 (LDL receptor related protein 3)
- ZBTB38 (zinc finger and BTB domain containing 38)
- NUP62CL (nucleoporin 62 C-terminal like)
- LOC730101 (uncharacterized LOC730101)
- ZNF652 (zinc finger protein 652)
- TEP1 (telomerase associated protein 1)
- PCYOX1 (prenylcysteine oxidase 1)
- CCZ1B (CCZ1B vacuolar protein trafficking and biogenesis associated)
- ERCC4 (ERCC excision repair 4, endonuclease catalytic subunit)
- HROB (homologous recombination factor with OB-fold)
- ZNF160 (zinc finger protein 160)
- PRKAA2 (protein kinase AMP-activated catalytic subunit alpha 2)
- ATP8B1 (ATPase phospholipid transporting 8B1)
- SMG1 (SMG1 nonsense mediated mRNA decay associated PI3K related kinase)
